Organism: Homo sapiens
Source: Harmonizome dataset CMAP Signatures of Differentially Expressed Genes for Small Molecules
Set type: small molecule perturbation
Association: gene-small molecule associations by differential expression of gene following small molecule perturbation
Measurement: gene expression by microarray

Increased expression (100):
ABHD18, ACSM1, AK2, AKR1B10, ALDH3A1, ALDH3B1, AP1S1, APH1A, ATM, ATP6V1A, BAX, BCL2L1, CASP2, CASP6, CD47, CDV3, CEACAM6, CLN8, CNN2, COA1, CPM, CRK, CYP2R1, DBT, DNAJB4,
DTX2P1-UPK3BP1-PMS2P11, EIF2S3, EMSY, ENTPD4, EYA4, FCF1, FKBP14, FLCN, GATC, GINS4, GLRA3, GLTP, GNL3L, GPR176, GUSBP3, HAUS5, HIRA, HMGCS1, HMOX1, HNRNPUL2, HSPA6, IDH3G, JUN, LDLR, LRRC37A3,
LRRC40, MED18, MED6, MET, NFAT5, PATZ1, PCNX1, PFDN6, PIP5K1A, PLEKHB2, POLH, POLR2J2, PPP3R1, PVT1, RAB2A, RAB3B, RDH11, RFC2, RIOK3, RNF19A, RNGTT, RPL23AP32, RREB1, RSL1D1, SIGLEC7,
SLC7A11, SMG1, SMG7, SNX13, SPATS2L, SRRT, SS18, SUN1, TIMM50, TOR4A, TRAK1, TRIM16, TUBD1, UNKL, VPS33A, WDR76, YIPF5, ZC3HAV1, ZKSCAN1, ZNF205, ZNF430, ZNF652, ZNF665, ZNF91, ZSCAN31

Decreased expression (98):
ADAMTS3, AMT, ATF7IP2, ATP6V1G2, BACH2, BRME1, C1orf105, C1QTNF1, CARD8, CCRL2, CEBPA, CEMIP, CENPC, CIAO3, CLBA1, CLDN14, CLN6, COL21A1, CSF1R, CSGALNACT1, DEF6, DENND2B, DENND2D, DNAJC28, DYNC2I1,
EGR2, FAM131B, FBXL15, FCGR2A, FNDC4, FUZ, GAB2, GALK1, GSTT2, HOXA1, HOXC10, HOXC4, IFIT1, IFT81, KBTBD11, KDM4D, KDM5C, KMT5A, KRT15, LHX6, LIME1, LIPG, LOC730101, LRRK1, MAP3K7CL,
MRM1, MTERF4, NDE1, NR3C2, NTSR1, NUP62CL, ORAI3, OTUB2, PALMD, PER3, PGPEP1, PHF14, PMCH, PRR15L, PRSS22, PSRC1, RNF43, SARS2, SEMA7A, SETBP1, SGK2, SH3TC2, SIRAL2, SLC30A4, SOBP,
SPATA7, SPIDR, ST3GAL5, ST7L, TBX19, TESK2, TMEM8B, TNFRSF17, TRAPPC14, TRIM9, TRPV1, TTC31, TTLL7, TUBG2, VGF, XAB2, ZBTB39, ZFYVE16, ZHX2, ZKSCAN3, ZNF365, ZNF813, ZNF862

Gene list: carmustine-6883
